# CRCGN015_MCF10A_48H:J10

Organism: Homo sapiens
Source: Harmonizome dataset Carcinogenome Chemical Perturbation Carcinogenicity Signatures
Set type: small molecule perturbation
Association: gene-small molecule perturbation associations by differential expression of gene following small molecule perturbation
Measurement: gene expression by L1000 assay

tretinoin 100.3 um perturbation at 48 h in MCF10A (Carcinogenome)

Increased expression (1000):
WIF1, LGMN, PACSIN3, NOSIP, SHFL, PRR7, CTSL, IER2, HSD17B3, HMOX1, ABL1, PTK2B, CYB5R2, SLC30A3, FAM174B, SQSTM1, CES3, TXNRD1, GSAP, PREB, ATP1B2, FAIM2, TPO, MKNK1, CABP5,
CDK20, SLC5A6, GPR162, PKIG, IL4R, NEIL1, ZFP91, RNF122, CCL16, GJC2, KCNV1, MPPED2, DENND4A, KCNJ9, TTPA, VPS9D1, LGALS9C, SNTG1, CCDC9, TTC17, SALL1, ISG20, NRBP1, CYP4F11, TMC7,
GPR31, ABCB9, BEAN1, PGPEP1, TRANK1, PRH1-TAS2R14, WRNIP1, RRP8, TUBA8, RAP1GAP, CCR1, MTUS2, SPDEF, TSHB, DNAJB2, CAMK2B, ACSM5, CPLX2, ZIM3, NALF2, CASP9, FZD10, CRYGB, KCNA4, ARHGEF26,
EYA3, TRIM49D2, TTC9, SYK, DNAH7, STIM1, P2RX4, KIAA0319, TMEM268, PRRG2, KDM7A, CES1, SLC30A4, ST3GAL1, B3GAT1, CLEC4E, PPARD, CD8B, GABARAPL1, KRT83, FOXE1, HAO1, CARS1, PDE8B, SLITRK3,
IL23A, IQSEC2, OLAH, SPTLC3, COLEC10, ERMAP, ENO2, VPS11, STAT5A, TAAR2, GRM5, IFNA7, TJP3, IFNA10, NDEL1, ADAM21, CAB39L, CETN1, KYNU, INPP5J, ANKRD34C, NMBR, PHYHIP, ELF3, PDE1B,
NRIP3, BSDC1, MEFV, EPHX1, SLC6A5, NCR2, SCD5, MADD, MPPED1, MMP25, ZNF835, MAP3K20, ZNF816, SEMA4C, COLGALT2, SLC6A1, NR1H2, SRC, ADAMTS6, SPTBN5, TMEM156, PCDHGB5, USP20, TBX4, GYS2,
CFAP44, PROZ, CYP4F2, SGPP2, GFPT2, KCND1, ATAD2B, RAB15, FUT5, FICD, OR1E2, CDH20, DTNB, SEMA6B, UGT2B10, STON1-GTF2A1L, IFNW1, RFPL3, ZNF548, RGS6, AGTR2, NYX, KLC3, ABCB11, CYP27A1,
TUT7, SAGE1, IL20RA, PTPRD, SLC30A10, SEMA7A, CHRNA10, NPY4R2, PKDREJ, JUN, C1R, RRH, IL25, CTNNA2, CCDC106, GLRX, CDH9, ELAPOR1, CTAGE1, PPEF2, AKAP5, FAM131B, TAS2R13, CLDN8, TRPM2,
VPS33A, DHRS3, SLC26A4, SNX15, IFNA16, VPS50, AIPL1, DRC4, ABCA1, CPNE6, SIDT1, MGAT4C, FGR, TRIM49B, ELF5, ADCYAP1R1, KCNJ6, INHBC, DCSTAMP, B3GALT5, TSHR, ENTPD3, OR10H3, SORCS3, OR7C2,
HHIPL2, STRA6, ASB4, SCAI, IKBKE, SNX7, ZNF221, NCAM2, MYO16, ADORA1, RBM15B, HYOU1, STYK1, ACP2, STOML1, ZNF701, TF, CNTNAP3B, TESK2, TCF7, CD101, SULT4A1, DPPA4, MAGEL2, GNG3,
CNGA1, YIPF1, ZNF507, NFKBIE, ZNF671, SLC2A4, TMEM223, DCC, ARID5A, TMOD2, BRS3, ADAM30, KIAA1549L, DIAPH3, SCN1A, KCNJ4, GRIN2B, CYP26A1, CACFD1, OR12D2, ADAMTSL4, NR2E1, PVRIG, LEFTY2, ASTN1,
MASP2, QPCTL, MS4A5, AOC2, GRAP2, UNC13A, RLBP1, PON1, ROM1, GPR85, ARHGEF16, HERC3, SMOX, PTGDR, KIR3DL2, CA5A, GPRIN2, FGF20, R3HDM4, GTPBP8, SCNN1B, ABCG4, CCDC33, CNKSR2, CARD14,
SLC22A13, TTBK2, ANKS1B, GRK1, SHBG, SNPH, IFIH1, ECHDC2, NANOS1, CTXND1, IMPG2, PHF13, ATF3, DOCK3, APOL1, FRMD1, DIO3, FSHB, SLC20A2, ZNF157, GTPBP10, EPPIN, GPR3, VRTN, PF4V1,
ADH1A, CCDC82, ZNF787, NEUROD6, SAMD9, PHF1, SOX10, NEURL1, PIP5K1C, COL5A3, RDH16, ACVR2B, IGSF1, RGSL1, GDF10, PRKACG, CCDC71, WNT2, CAMK2A, KCNJ10, CYP1A2, KCND3, CNTNAP1, GSTT4, IL19,
TRPA1, HYDIN, CYRIA, LPAR2, SLC17A2, ALOX12, ELK4, IL1RAPL1, FABP2, MCF2L2, TMPRSS5, PIWIL1, FPR2, LY6G5C, SLCO1B3, ZNF212, TRIM45, SLC29A3, SOX13, RUBCNL, MMP15, SHC3, B3GALT4, KIR3DL3, HPCAL4,
CPLX3, SIGLEC5, KIAA1614, APOBEC3F, SLC9A5, TAS2R8, DNAJB9, GNAT1, AQP8, DUSP8, ADAM20, EMC10, LPA, CCNL1, SRCAP, PARD6A, ERN1, HRH4, RIC3, OR2W1, NIPSNAP3B, ACSL6, MPIG6B, GPLD1, ACR,
DYNC1LI2, C1S, IL5RA, ODAD2, BMP7, PHF24, KLRC4, ZNF154, FN3K, SUPT6H, LGALS13, RNLS, SLC24A4, OR7E24, STXBP5L, ATP6V1G2, TSBP1, SFRP5, CDK3, KIR3DL1, SCN11A, EFR3B, NEBL, NR6A1, CALCOCO1,
HMGCL, SLC1A2, GFOD1, SEMA3E, EMSY, ZNF444, SLC5A4, ERBB4, SLC2A10, CD300A, ZNF446, MATN1, PCDHB8, GP6, HRK, LOC124906280, ZPBP, ARHGDIG, ASIC4, SOX2, CNKSR1, SLC25A30, MLPH, WNT10B, SHC2,
CFAP68, UNC5C, ALK, CSPG5, MAPK10, TBR1, TVP23B, FASLG, SLC9A1, TRMT9B, MOGAT3, DMPK, ADCY10, OTOR, GABRB1, KEAP1, SACK1E, YOD1, PLA2G6, TTLL4, ITIH4, PCDHA10, ONECUT1, CLDN17, TAS2R9,
FAM120C, LGALS12, SRPX2, ACRV1, DGKG, MAGIX, PNMA3, HTR6, WSCD1, CD160, BCORL1, IL11, SPATA17, HECW1, CHST1, ETV6, HS3ST3B1, S1PR2, OR1E1, AMT, SMG9, PIGL, SPICE1, CHPF, N4BP3,
MYH7B, GTF2IRD2B, ASCL3, BSCL2, FAM110D, ZNF136, PPP2R5B, SLC52A1, SDK2, DNAAF8, ALDH8A1, LYPLA2, DAPK2, CYLC2, CELF3, CA7, TOM1, DFFB, ZSWIM8, FKBP6, SLC22A14, MEGF8, TFAP4, SERPIND1, TMEM158,
VGLL4, ADAM18, TOPBP1, TMEM151B, MFHAS1, OR3A3, ZBTB33, SLC17A7, CCNA1, NTRK2, EPHA4, TERT, LIM2, CYSLTR2, PYHIN1, NPAP1, PLAUR, UBE2O, PEX5L, LRRTM2, SCN4A, ABCD2, CCPG1, VWA5A, TSPOAP1,
VTCN1, LHX3, IL22, WFS1, SIX6, STK38L, CHST7, CHD6, GRM7, TRAFD1, DHX58, MMP7, IQSEC3, LY6G6F-LY6G6D, OR7A17, TEX12, CBARP, SYNPO2, PRKCG, CAMKV, KLK14, GAN, DIPK2B, BAIAP3, SIGLEC6,
ANKRD44, KIR2DS4, GDPD5, LGR5, MTCH1, RFX3, AGO4, ARID3B, CHI3L2, KCNG2, ATG13, VPS37C, WDTC1, CCDC144A, STAT5B, FGF3, CCT8L2, CRLF2, CST2, AP5Z1, MAGEB3, TG, PLIN2, PGK2, TENM1,
EPB41L5, CBX7, OR12D3, MROH9, THRB, VAV3, ATP1A2, TSPYL2, SCN2B, PEX14, JAKMIP2, CST4, FSTL4, RFPL1, KLRC3, ACADVL, DNASE2B, VCY1B, PLPP3, PLA2R1, KCTD17, NT5M, CLCA4, ASCL2, TTC22,
ZIC4, TRPC5, GPX2, PLSCR2, GHRH, LOC127933115, IMPG1, RASGRF1, PEX16, SLC37A1, CLUL1, PARP11, AMOT, FBLN2, ZBTB43, SPATA6L, CITED1, ZCCHC24, MAGEC3, SHPK, ABL2, OPCML, USP47, KCNAB1, NRXN1,
SLC8A2, DLGAP2, GABBR2, PRSS16, PACSIN1, THEMIS2, PLCB2, LARP6, MYD88, LECT2, CACNA1E, NENF, ORAI2, SIX2, HAMP, DDX4, EFCAB6, TRAPPC9, CACNG2, CYP3A43, PAH, CCNDBP1, NIBAN1, SLC16A8, NEU3,
SMPDL3B, PLA2G4B, GPR137, LIN28A, OR1A2, TMC6, NAGK, OTC, OSGIN1, SWAP70, CRYBA4, TRPV6, SCT, ZNF549, SKI, KCNA1, PICK1, CYP2C19, KIR2DS2, KNL1, NAA11, PDE4A, PAMR1, MYH14, SLC10A1,
DNAI4, TRAF4, H2BC11, KLRD1, IFNA8, CABP1, GPT, PILRA, ARHGAP44, CYP2C8, GOLGA6B, HPSE2, TSSC4, CYP2A13, KLF15, PTGIR, ZFR2, HCN2, TBC1D17, GHRHR, GFM1, UGT2A1, PHC1, ZNF358, MPP2,
ING4, LOC124907012, INSL5, DGKB, PADI2, TSTD2, MTMR7, FMO3, CNTN5, WBP2, ZNF749, COL13A1, MORN1, SOX3, DRD3, KALRN, ZNF552, IFNA21, SLC25A31, KRT19, GRIA1, LONRF3, GPR50, IL36A, GLRA3,
TGM5, GABRA5, GK, REM1, MAP2K6, MAGEB4, GGA1, TALDO1, ART4, STX5, MYO1F, SLCO5A1, USB1, KIF26B, IKBKG, CYP24A1, TAS2R4, CYP2E1, SIRPB1, FAM135A, GRIA3, NLGN3, C5AR2, A2M, HTN3,
SLITRK2, DPF1, CYP2F1, KDM4C, FSCN3, CHRNE, ADCY2, PLAG1, POU1F1, PPP1R9A, KRT13, HCAR3, CNMD, ADH7, KCNMB4, LPXN, UPK3A, TEX14, OR5I1, FAM204A, EFNA3, PPFIBP2, KCNJ14, ZNF639, ELAVL2,
KRT32, ADGRF1, KCNE2, CFHR3, JPH2, AGAP2, TRADD, FRMPD4, SYN2, TNFAIP2, KIF25, ARVCF, LOC114841035, CYP3A4, KCNH1, GNRHR, ASGR1, GPR45, ATAD3A, FOXH1, BRINP1, TREH, IFNA5, GABRP, GUCY2F,
ADAM2, SOX30, ADAMTS20, TREML2, GUCA1B, CFAP43, GML, ABCC1, GRTP1, NSUN7, GFRA4, ZNF613, SLC4A3, GIT1, LMOD1, KCNMB1, SLC4A8, GRIN2A, SSTR5, GRM6, STRN4, CFAP73, PHF8, TFPT, DMWD,
TP53, OBSCN, PTPN22, KCNB1, EVX1, CLBA1, RAX, PCDHB1, ADAM23, MAPK8IP2, OR2B2, CHST8, OR10H2, GABRA1, BSN, MAP3K8, TMEM254, RNF17, ATP8B3, SIRT1, KCNA10, IL12B, LRAT, LRIG2, TUT1,
RGPD8, NCR3, OTUB1, CCR2, PDE1C, PDGFRL, CLCN1, GCC2, CLCN6, APOC2, CADM3, IFT54, NAGLU, FOLH1, ATP6V0A1, TRIM11, CIBAR1, NXPH3, ULBP1, TBL1Y, KDM6B, PFKFB1, PDE6A, OR2H1, ZBTB22,
CDADC1, CHRM2, EPB41, TBX6, QTRT2, GPATCH3, CYP39A1, ADRA1A, SRSF4, RARG, GNAT2, CDC34, KRT33B, ANKH, TAF1C, USH2A, ZNF674, PTP4A3, ADH6, CATSPERH, TIGD6, CLCN7, MASP1, CST1, SLCO1B1,
RBMY1J, CHFR, ZNF235, RIT2, ETV2, COL9A1, LOC124903372, PRSS22, IFFO1, PGLYRP4, NHLH1, CAMTA2, IKZF3, UPK2, SPACA1, ACKR3, B3GALT1, GNB3, SIGLEC7, LUZP2, AP1G1, CLCN4, KRT86, ZNF385D, RAVER2,
CSH2, LRIT1, ROPN1B, ZNF780B, RAPGEF3, P2RY10, IFNA6, CFB, CACNA1B, MAGEA8, DENND2B, PLPP2, GPR25, CYP2B6, CYP2W1, PLEKHA4, NCR1, CEP41, ZNF528, PECR, GTPBP2, SLC2A14, CEACAM4, EYA2, GNL1,
PCDHA3, CAMK1G, GLP1R, ATP1B4, CNN1, HID1, ZNF667, GNGT2, FAM124B, SGSM2, STMN3, NDUFAF5, SLC38A7, ST3GAL5, SNTG2, OR10J1, FCGRT, EPB41L1, VCPIP1, ADAM29, LRRC32, TMEM143, CLDN4, H6PD, AMH

Decreased expression (1000):
PCNA, MSMO1, ANXA3, MYC, DCK, TIMM9, CDK1, CDC20, SLC25A46, RUVBL1, MELK, CDKN3, MAD2L1, CCNA2, UBE2C, SPDL1, CCNB2, POLR2I, KIF20A, ZDHHC6, HSPE1, LDHB, PSMG1, CDC25B, RPA3,
TOP2A, APEX1, PRMT5, ASCC3, POLE2, PBK, BZW2, HSPD1, FASTKD3, CYCS, PSME1, MCM6, ADI1, VRK1, CDK4, TUBA1B, G3BP1, PPP2R3C, HDAC2, WDR12, NUSAP1, FDFT1, SRMS, MRPS2, DARS2,
KIF11, LSM3, EXO1, TRIP13, CDC45, CDCA3, HADH, CENPU, NHP2, PPP2R5E, HMMR, CCT3, CENPA, SIGMAR1, PSMG2, RACGAP1, GINS2, MRPL12, PLK1, OXCT1, PARP1, HMGB2, HSPA4L, TACC3, UROS,
FKBP3, MRPL3, MCM3, ZFYVE21, PARG, GEMIN2, HSPA8, GLRX5, KIF23, LGR4, UBR7, DTL, HPRT1, IDI1, STOML2, PEX3, GPHN, RPS26, RPS5, CD320, RIOX2, DLGAP5, CSE1L, ABCE1, MTHFD1,
CEBPZ, PARP2, TGFBR2, IARS2, HACD2, IMPDH2, CKAP2, NME2, C1QBP, UQCRFS1, ACTR10, NCBP2, RBMX, METTL8, TPX2, TUBA1C, CHEK1, HNRNPAB, MTX2, GPSM2, TFB2M, UBXN8, NCAPD3, NETO2, CKS2,
OSGEPL1, HNRNPF, DECR1, TSPAN3, EMC8, TTK, PPA2, PHB1, SLC25A5, AKT1, COQ2, SLIRP, PCBD1, EAPP, PRC1, AHCY, PSMD8, H2AZ1, CBX3, PDCD6, ENOPH1, DHFR, AGPAT5, TMSB10, MRPL16,
SLBP, DCTN3, DUS1L, FBXO5, CUEDC2, NME1, RRM2, LAPTM4B, PCLAF, RAN, SPC25, SUCLG2, CKS1B, PTTG1, RTRAF, GFUS, PAICS, RAB23, RRS1, MTREX, CCT4, TUBG1, RPS15A, SEC23A, MCM10,
LSM7, JPT1, HJURP, TARBP1, AKR7A2, SUPT16H, CCT5, EZH2, SNRPC, RPRD1A, DCTPP1, SLC35F2, ADH5, COMMD1, CDK7, TSEN2, FIP1L1, CDCA8, RAB4A, PPIP5K2, NSA2, POLR2K, TIMM13, LSM2, EXOC5,
SNRNP25, HNRNPA2B1, DCPS, URI1, UQCR10, NOLC1, MKI67, CCNG1, KPNA2, ASPM, BIRC5, CTNNAL1, RPL29, CISD1, CD24, AATF, TUBA1A, ALDH18A1, ORC6, PSMA6, MCMBP, SEH1L, TCTA, CAPRIN1, SHOC2,
EEF1E1, NDUFB6, MRPS27, NUP43, RXYLT1, OXSM, SEPTIN10, POGLUT2, FAM216A, SMC4, OXA1L, IPO4, UTP11, ATP5F1B, TOMM6, IARS1, RUVBL2, KIF4A, SNX24, TARS1, CCNI, RPL26L1, CENPM, LAMTOR2, POLA2,
RIDA, UTP3, HAX1, NDUFAF4, CNBP, DNAAF2, TMEM267, YIF1A, RPL39L, APRT, ATAD2, DEPDC1, ERLIN1, ACTG1, RPP40, CDC123, CEP55, DCTN4, MRPS7, SKP1, DDX46, RFC4, FEN1, CCNB1, STMN1,
NDUFS6, TMEM106C, PEX2, BCAR3, SLC6A15, SNRPD2, MFF, ATP5PO, PTGES3, HACD3, HMGCR, UXT, ORMDL2, CSTF3, NLRP2B, PYDC1, NOP16, NCAPG2, CBX1, IMPA2, ADO, ZWINT, DBF4, IL18, ACOT7,
TXNDC9, SHCBP1, ADSL, TLCD3A, CDK2, RPLP0, CCNG2, SPCS1, CDC25C, ASF1B, HIRIP3, TMX1, EIF4EBP3, CRTAP, BUB3, ATP5PF, TPGS2, LAS1L, RWDD1, GTF2H2C, MRPS16, RAB40B, UQCRC2, NDUFB3, MEMO1,
CRYZ, FLRT2, MPC1, UCK2, NDUFS8, GTF2A2, SESN1, ARPP19, TDP1, PRPS2, BCKDHB, RWDD2B, RPLP1, PNN, FANCI, FOXD1, TMEM14A, RAI1, MCM5, DTYMK, NDC80, NDUFS4, CS, HIKESHI, MRPL42,
TMEM185B, EBNA1BP2, RPL36, RPL39, POLR3K, GTSE1, MRPL19, COQ3, LYRM2, PIMREG, PPP1R14B, LGALSL, TEFM, SNF8, RALB, HSP90AA1, AURKA, PMS1, SLC2A4RG, GRPEL1, LACTB2, PAXIP1, ORC3, TAF9B, COMMD10,
PDSS1, LDHA, TCP1, SNRPE, RSAD1, PSMA3, MCAT, RPS3A, PIGP, CAV2, CMC2, NUBPL, QDPR, ASDURF, NCAPG, SAP30L, TSPYL1, MRPS18B, GET1, GLO1, PGM1, SAP30, SNRPD3, MRPL24, RPL18A,
XPO1, XRCC5, MRPL58, SGPP1, GTF3C4, RPS18, GNAI1, AIMP2, WDR43, DDTL, LARP7, S100A9, SNRPF, ECHDC1, RAP1GDS1, CLOCK, GRSF1, POLR2H, PMPCA, RMDN1, HARS1, TMSB4X, RPS23, KIF2C, SETMAR,
SAR1B, STOM, HSD17B7, UTP20, PPIA, NDUFS7, MIDEAS, CLCNKA, TBCB, TWSG1, DCLRE1A, POLA1, FASTKD5, RBM42, SMPDL3A, ATP5F1C, PDCD2, UBE2G2, SLC25A3, PFDN1, IMP4, SLC30A9, CYP51A1, RPL21, PCDHB11,
LRPPRC, FKBP14, PRKDC, RPL30, GRHPR, NUDT1, CD164, RPL23A, PPA1, NDUFB1, ENTR1, ASXL1, SLC25A32, MTERF3, S100A14, ANAPC1, CKB, BCS1L, NPM1, PFAS, MED28, SRSF3, SNRPB2, ACYP1, ZNF706,
ECHS1, CALM2, MRPS15, RPL27A, FKBP5, RPL41, RPL32, RDH11, PNPO, DHX15, CD58, SGCB, P3H4, ACOD1, PANK3, TMEM230, UBC, RLIG1, RPL12, DLAT, VDAC1, ACY1, RNASE7, MCM7, ANP32E,
PPRC1, WASF1, RFX5, IFT52, ARMC1, TMEM168, FSTL3, MRPS33, S100A4, SKAP2, LYSET, BOLA1, EXOSC9, COA4, SSBP1, GCSH, PALB2, NUP107, PGAM4, LOC124905557, SLC37A4, ARL6IP1, RABGGTB, TBP, UBE2N,
RFC3, ARPC1A, F2RL1, CCDC6, ITGB3BP, ZBTB11, ESD, MRPS35, PIGH, ATP5PD, MGST3, NDUFV2, TAF9, RPS10, NOP56, PRDX4, RBFA, COMMD8, NUP155, PRRC1, MTMR2, MRPL40, NEDD8, KRT14, TUFM,
SDHB, MOCS2, SCML1, INTS12, PALS1, ATP5ME, UBE2NL, PGRMC2, RPS19, RPS17, MICA, SULT1C4, GOLM1, DSN1, DUSP14, DNPH1, RANBP9, MRPL15, PITRM1, ALG3, RPL3, CPSF6, MYBL2, FIBP, EEF1A1,
ADGRA3, DDX39A, RPS27A, APEH, SRSF2, PITX2, LSM5, GEMIN6, COASY, ADAM10, NUP205, SMTN, SH3YL1, DDC, SYPL1, PPP3CA, RPS2, NDUFS1, MED7, SRP9, RAD51AP1, HNRNPA0, HEBP1, UCKL1, RMI1,
PCMT1, TP53RK, RPS7, KIF18B, TMEM165, SLC3A1, DMAC2L, CSK, SCD, GOLPH3, CERS2, RPS4X, CHRNA5, LEPROTL1, MZT2A, GAMT, ATP5MC3, INTS13, NGRN, MRPL18, FGFBP1, MAGED1, ASPA, OIP5, PCCB,
EIF4E, COX7B, HNRNPD, KIF18A, YARS2, ABCC4, GATD3, SKIC8, ST13, AHSA1, CACYBP, CTSC, MAK16, CSTF1, INSIG1, SUMO4, ICE2, PEX11B, CTBP2, HMGB3, RPS12, PITPNB, NUTF2, COL17A1, PHTF2,
TMEM131L, EXD2, LDLR, APPL2, LARP1, SERPINH1, RPL17-C18orf32, HMGCS1, GATB, ZDHHC3, CLINT1, ABCB7, C1GALT1, CCNB1IP1, MCTS1, HINT1, PPP2CA, MBIP, NUP93, PAGR1, TBL1XR1, TSPAN8, TTI1, AKAP11, DCAF6,
TXNDC5, PRMT3, MAEA, EIF3B, LAGE3, LSM4, AAR2, COX6B1, SLC7A6, RPS24, RPS27, MEX3C, RPL9, OSBPL3, GSTA4, PDCD5, CITED2, AK6, SOAT1, EIF2S1, RPS21, HDDC2, RPL7A, USP1, RPS6,
NME4, DNAJA1, PWP2, PHB2, TCTN3, TAF1D, BACE2, EIF3K, RBBP8, H2AZ2, LYPLA1, NDUFB5, GOLT1A, TUBGCP4, NUP85, FOXM1, NOC3L, GINS4, CTSG, GNA11, ELOVL6, IMMT, ATIC, IRX5, DPYSL2,
CHMP6, TRIM32, TRAPPC2L, PCYOX1L, NNT, MRPL33, NIPSNAP1, REEP5, SUMF2, HNRNPDL, DHX29, UBE2D3, PRELID3B, RPL13A, MRPL17, TCFL5, EEF1B2, CHURC1-FNTB, STN1, BICD2, NPY, PRPF4, TMX2, YME1L1, ADIPOR2,
CSNK1G3, COA3, SH3D19, LGALS3BP, COX7C, OSBPL1A, TMEM135, LUC7L3, SEPTIN11, AP3S1, GINS1, GART, MRTO4, REEP4, NUP54, ATP6V1B1, CNIH1, NUDT21, TIPIN, DYNLL1, KRT10, HLTF, MDC1, CSNK2B, PDGFC,
CENPN, C1GALT1C1, CXCL13, CCT7, TM9SF3, MRPL34, GTF2H5, PDZD8, THTPA, BTG3, EIF4EBP1, LIMA1, SC5D, LCMT2, HMGA2, DCTN6, TIMM10, ATP5MC1, SERBP1, VIL1, VBP1, TUBB4B, SEC23IP, IGLL1, MOAP1,
MRS2, SPATA20, RCOR1, SEC11A, ABRAXAS2, SH3BP4, KIF14, ATP5F1D, GDE1, SDHC, NDUFB7, PIP5K1B, WDR1, ZBTB35, MRPL39, SDHD, TECR, DCBLD2, ADGRE5, LYRM4, COMMD3-BMI1, NAA15, EXOSC10, ZFP30, PFKP,
FARS2, TCEAL4, CLIC4, MKRN2, POLR2F, FZD6, SMYD2, MDH1, RPS13, SIAH1, DEK, COX15, GOLGA7, TROAP, DNM1L, MACROH2A1, GTF3C3, TCOF1, IPO5, RPL14, GGNBP2, ZWILCH, PRPF39, ATP5F1E, GIN1,
GPN3, FKTN, UAP1, RPL28, BLMH, MPZL1, PFKM, NUP37, YIPF5, POTEF, DOCK1, GMFB, QPRT, EIF3CL, UTP18, S100A3, LAMB1, THBS1, PXMP4, RBBP7, KIF15, RPL36A, RPL36AL, SGCE, BBIP1,
COX5A, MAPKAPK3, MTPAP, PTS, YWHAB, VANGL1, SCAMP2, DONSON, MAPKAP1, SUZ12, BOLA2B, TMEM33, NARS2, TRAPPC4, HSD17B11, ECI2, PPCS, ACSL1, MKKS, LSM6, RUSC1, SDHAF3, RIOK2, GPS1, ERI2,
CALD1, MNS1, RSU1, SRP72, PAQR3, PDCD6IP, MACIR, SET, PTPN13, ANP32B, EIF2B2, CDC6, BAZ1A, NUDT6, ABT1, TOM1L1, RPS29, TMEM177, TGM1, CDC7, LOC128125822, VAMP3, CPAP, THOC7, GLT8D1,
UBE2E1, DCXR, ETFB, NME7, MTDH, CDA, PPARG, WDR18, LANCL1, CDC23, ZMAT3, LAP3, GPHRA, TPT1, SNRNP27, PRCC, ACOT9, CLTB, HEATR1, SKA1, BRCA1, ECT2, HOXB7, ACLY, COX5B,
TOMM20, CLPB, SNRPA, SOCS5, BCCIP, FN1, PROCR, MOK, TASOR2, JTB, NDUFA8, HNRNPM, GAPDH, NMD3, FXN, SPPL2A, YY1, SAC3D1, ILF2, SNX2, TAB2, FASTKD1, DCLRE1B, GJD3, MRPS14,
SMARCE1, CEMIP2, IDH3A, FAT1, IGBP1, MMS19, BCLAF1, ARMCX5, ABCF3, PXMP2, CIRBP, PCBP1, TOMM22, COL4A1, RBL2, SPA17, EIF4G1, MTIF2, NDUFA7, DCTD, UGT8, MRFAP1L1, DDIT4, MTRR, CENPX
